# Sapanisertib_SW 900

Organism: Homo sapiens
Source: Harmonizome dataset Tahoe Therapeutics Tahoe 100M Perturbation Atlas
Set type: drug perturbation
Association: gene-drug perturbation associations by differential expression of gene following drug perturbation
Measurement: gene expression by RNA-seq

Sapanisertib perturbation in SW 900 cell line (Tahoe Therapeutics)

Increased expression (100):
FTH1 GAPDH ATP2B1 HSP90B1 NDRG1 GBE1 FNDC3B ANKRD28 AKAP12 ITGA1 FTL SFTPA2 PHLDA1 CAMK1D MT2A P4HA1 ZSWIM6 RFX2 PLIN2 NFATC2 ERO1A LOC102724023 VIM AGPAT4 TBC1D8
FOSB NR3C1 TMEM156 HIVEP2 ZFP36L1 TXNIP CXCL8 B2M VEGFA FAM13A PTMA RICTOR CDH11 ESYT2 STC2 RAI14 CD109 EMP1 FAT1 HMGA1 MMAB RPS27 CTSB MAPKAPK2 HILPDA
TFPI2 AKAP13 PARD3 LMNA SMAD3 MYADM LTBP1 MRPS6 HIPK2 CRIM1 RACK1 PDE4D SIRT1 MBNL1 ENO2 KMT2E CD55 S100A6 DOCK5 SLC25A37 RBPJ SYNE2 IL6 RB1CC1 SOX9
ABCA1 CLIP2 PPP1R15A RND3 YBX3 SVIL P4HB EZR ARIH1 ETS1 SOD2 EGFR DSTN MTMR3 RASAL2 GOLGA4 HERC4 FOS LYST CSGALNACT2 SIK3 MTSS1 ELL2 SGMS2 RNF145

Decreased expression (100):
- FN1 (fibronectin 1)
- VCL (vinculin)
- PTGS2 (prostaglandin-endoperoxide synthase 2)
- NRG1 (neuregulin 1)
- CYP1B1 (cytochrome P450 family 1 subfamily B member 1)
- HNRNPA2B1 (heterogeneous nuclear ribonucleoprotein A2/B1)
- HSPA5 (heat shock protein family A (Hsp70) member 5)
- HNRNPH1 (heterogeneous nuclear ribonucleoprotein H1)
- SYT1 (synaptotagmin 1)
- ASPH (aspartate beta-hydroxylase)
- ZC3HAV1 (zinc finger CCCH-type containing, antiviral 1)
- AEBP2 (AE binding protein 2)
- TRIO (trio Rho guanine nucleotide exchange factor)
- INTS6 (integrator complex subunit 6)
- PRELID2 (PRELI domain containing 2)
- MYH9 (myosin heavy chain 9)
- MBD5 (methyl-CpG binding domain protein 5)
- TUFT1 (tuftelin 1)
- BICD1 (BICD cargo adaptor 1)
- KCNMA1 (potassium calcium-activated channel subfamily M alpha 1)
- LRRC23 (leucine rich repeat containing 23)
- IFI16 (interferon gamma inducible protein 16)
- GLIS3 (GLIS family zinc finger 3)
- DST (dystonin)
- HIF1A (hypoxia inducible factor 1 subunit alpha)
- STAT1 (signal transducer and activator of transcription 1)
- RRBP1 (ribosome binding protein 1)
- FAM20C (FAM20C golgi associated secretory pathway kinase)
- ACTN4 (actinin alpha 4)
- DDX5 (DEAD-box helicase 5)
- OGA (O-GlcNAcase)
- TBC1D22A (TBC1 domain family member 22A)
- PALLD (palladin, cytoskeletal associated protein)
- CPEB4 (cytoplasmic polyadenylation element binding protein 4)
- H1-0 (H1.0 linker histone)
- KCNQ5 (potassium voltage-gated channel subfamily Q member 5)
- TAF1D (TATA-box binding protein associated factor, RNA polymerase I subunit D)
- TAS2R14 (taste 2 receptor member 14)
- DNAH5 (dynein axonemal heavy chain 5)
- RPH3AL (rabphilin 3A like (without C2 domains))
- AHNAK (AHNAK nucleoprotein)
- ETV6 (ETS variant transcription factor 6)
- UBR5 (ubiquitin protein ligase E3 component n-recognin 5)
- POLR2A (RNA polymerase II subunit A)
- AP3B1 (adaptor related protein complex 3 subunit beta 1)
- RIGI (RNA sensor RIG-I)
- AHNAK2 (AHNAK nucleoprotein 2)
- NABP1 (nucleic acid binding protein 1)
- DYNC1H1 (dynein cytoplasmic 1 heavy chain 1)
- RNF213 (ring finger protein 213)
- TNNC1 (troponin C1, slow skeletal and cardiac type)
- ETNK1 (ethanolamine kinase 1)
- RPS24 (ribosomal protein S24)
- WDR1 (WD repeat domain 1)
- HLA-B (major histocompatibility complex, class I, B)
- PTPRD (protein tyrosine phosphatase receptor type D)
- CRK (CRK proto-oncogene, adaptor protein)
- CANX (calnexin)
- TENT5A (terminal nucleotidyltransferase 5A)
- FERMT2 (FERM domain containing kindlin 2)
- GNAS (GNAS complex locus)
- TGFA (transforming growth factor alpha)
- APOLD1 (apolipoprotein L domain containing 1)
- DPYD (dihydropyrimidine dehydrogenase)
- ADD3 (adducin 3)
- TFRC (transferrin receptor)
- SMYD3 (SET and MYND domain containing 3)
- SP100 (SP100 nuclear body protein)
- MAP4K4 (mitogen-activated protein kinase kinase kinase kinase 4)
- NCOA7 (nuclear receptor coactivator 7)
- HS2ST1 (heparan sulfate 2-O-sulfotransferase 1)
- RAD51B (RAD51 paralog B)
- ACSL3 (acyl-CoA synthetase long chain family member 3)
- MAP1B (microtubule associated protein 1B)
- HOMER1 (homer scaffold protein 1)
- RBMS3 (RNA binding motif single stranded interacting protein 3)
- HDLBP (high density lipoprotein binding protein)
- BZW1 (basic leucine zipper and W2 domains 1)
- SPIDR (scaffold protein involved in DNA repair)
- GLIPR1 (GLI pathogenesis related 1)
- ARF1 (ARF GTPase 1)
- FMN1 (formin 1)
- FLNA (filamin A)
- KHDC4 (KH domain containing 4, pre-mRNA splicing factor)
- CAB39 (calcium binding protein 39)
- ANKRD17 (ankyrin repeat domain 17)
- PDLIM5 (PDZ and LIM domain 5)
- CTNND1 (catenin delta 1)
- ADIPOR2 (adiponectin receptor 2)
- NPAS2 (neuronal PAS domain protein 2)
- HUWE1 (HECT, UBA and WWE domain containing E3 ubiquitin protein ligase 1)
- TPT1 (tumor protein, translationally-controlled 1)
- ACTR3 (actin related protein 3)
- GOLGA3 (golgin A3)
- ETV1 (ETS variant transcription factor 1)
- DNAH14 (dynein axonemal heavy chain 14)
- HIVEP3 (HIVEP zinc finger 3)
- RNF220 (ring finger protein 220)
- COL7A1 (collagen type VII alpha 1 chain)
- B4GALT5 (beta-1,4-galactosyltransferase 5)
